# Genes Down-Regulated In Expression In HSALR 20B Myotonic Dystrophy Mice Treated With ASO 190401 Vs Untreated HSALR 20B Mice GSE38962

Organism: Mus musculus
Source: Enrichr library HDSigDB Mouse 2021
Set type: gene signatures collected for Huntington's disease research
Resource: https://www.hdinhd.org/

Genes (360):
Abat, Acer3, Actn2, Actr1b, Adamtsl5, Agbl4, Akap1, Alas1, Amhr2, Angpt1, Ankar, Ankrd2, Ankrd33b, Apbb1, Apc2, Arhgap20, Arhgap24, Arhgap44, Arpp19, Arrdc4, Arsg, Asb12, Asb7, Asph, Atp1b4,
Azin1, B4galt1, Bach2, Bbc3, Bcl2, Bcor, Bex6, Bhlhe41, Bin1, Cacng1, Camk1d, Camk2d, Capn13, Catsper2, Cbll1, Ccdc80, Ccndbp1, Ccne2, Ccr8, Cd177, Cd276, Cd81, Cd93, Cdc42ep5, Cdc42se2,
Ceacam16, Cilk1, Cipc, Cited4, Cldn23, Clip1, Clstn2, Cntnap2, Cntnap4, Col3a1, Col4a1, Col4a2, Col5a1, Col6a1, Col6a2, Copg1, Cpd, Cpne2, Crip3, Cstf3, Ctnna3, Cul7, Cxadr, Dab2, Dennd5a,
Dffb, Dhrs1, Dhx29, Dicer1, Dlgap2, Dlgap4, Dnase1l2, Dnttip2, Dok5, Dpp3, Dstn, Dusp11, Dusp3, Elmo2, Epb41l5, Eps15, Erfe, Ethe1, Ezh2, Fahd2a, Fam171b, Fam53b, Farp1, Fbl, Fbp2,
Fbxl5, Fgf6, Fhl1, Fkbp11, Frmd6, Frmd8, Fyn, Fzd5, Gas1, Gas2l2, Gask1b, Gcat, Gimap6, Gjd4, Gm5414, Gnat1, Golga2, Golga3, Gosr2, Gsk3b, Gtf2a1, Gucy2c, H2ac21, H3c13, H4c6,
Hacd1, Hagh, Hcfc1r1, Hdgf, Helb, Hipk3, Hnrnpul1, Hs2st1, Hspa2, Hspb1, Hspb7, Icmt, Idi2l, Inca1, Inpp5f, Inppl1, Irf5, Irf6, Itga5, Itpr2, Jun, Kcnip2, Kcnk15, Kcp, Kif1b,
Klf5, Klhl23, Klhl30, Klhl34, Lamc1, Lamc2, Lancl1, Large2, Lhx5, Llgl2, Lmcd1, Lmna, Lnx2, Lrp11, Lrrc42, Lrrn1, Lsg1, Lzic, Map1b, Map3k7cl, Mbnl3, Mc1r, Mecom, Men1, Mettl21c,
Mfge8, Mical3, Midn, Mknk2, Mkrn2, Mllt11, Mllt3, Morn2, Mreg, Mrps34, Msi2, Mta3, Mustn1, Myh1, Myo1a, Nab1, Napb, Nectin3, Nfatc2, Ngfr, Nid1, Nr1d1, Nrap, Nsmce2, Nt5c2,
Nudt21, Nudt5, Nup210, Nus1, Nxn, Oit3, Olfm1, Osbpl10, Otub2, Pacrg, Pah, Pank2, Panx1, Paqr9, Pcdhb19, Pcsk2, Pdlim2, Pdlim3, Pdxdc1, Pemt, Phlda3, Phykpl, Pigo, Pigw, Pih1d2,
Pkig, Pklr, Pkn2, Plekhf2, Plxdc1, Plxna2, Pola2, Pold4, Polr2c, Pop7, Pou4f1, Ppargc1b, Ppp1r15a, Ppp1r9a, Ppp2r5c, Prkcz, Prkg1, Prrc1, Prrg4, Pthlh, Ptprd, Ptpre, Pttg1ip, Ptx3, Rab11fip5,
Rab7b, Ramp3, Rars2, Rbm11, Rbm41, Rbms2, Retreg1, Rftn1, Rfx3, Rgcc, Rmp64, Rnf212, Rom1, Rpl21, Rps6ka3, Rras, Rxfp3, S100a4, Sart1, Sat1, Sctr, Scube2, Sema3d, Sergef, Sfxn3,
Sgpp2, Shbg, Shisa4, Slc16a6, Slc1a1, Slc39a12, Slc47a1, Slco4a1, Slurp1, Smc1b, Smtnl1, Smyd2, Snn, Snx13, Socs3, Sorbs1, Sparc, Spast, Spatc1, Sphk1, Spsb1, Spsb2, Sptbn2, Sptssa, Srd5a3,
Sry, Ssbp2, St3gal5, St6galnac4, St8sia2, Star, Stmnd1, Strn4, Svil, Syncrip, Syne1, Synpo2, Taar2, Tal2, Tas1r1, Tbc1d16, Tbx5, Tceal5, Tceal8, Tcf12, Tekt1, Tex47, Tfdp2, Tfrc, Tg,
Tgfb3, Tinag, Tjap1, Tk1, Tlr6, Tmem131l, Tmem203, Tmem37, Tmem53, Tmem62, Tnfrsf12a, Tnfrsf1a, Tppp3, Traf3, Tram2, Trit1, Tspoap1, Ttyh2, Tuba4a, Tubb6, Tubgcp5, Ube4b, Uck2, Uggt1, Uvrag,
Vamp8, Vip, Vkorc1, Vkorc1l1, Vldlr, Vps45, Vsx2, Wnt5a, Xirp1, Zdhhc4

Study: GSE38962
